Gene set: CPC006 HCC515 6H-cot-10b-44.4
Species: Homo sapiens
Database: Enrichr library LINCS L1000 Chem Pert
Set type: genes differentially expressed after treatment with a drug or compound
Resource: https://clue.io/

Up-regulated or higher (71):
ABLIM1 ADH5 AGO2 AKR1C3 ALDH18A1 ALG8 ANP32A ANXA4 APOBEC3A APOE APOOL AQP1 ARID5B ARPC2 ART1 ASRGL1 ATP5F1D ATXN10 BATF BCKDK BCL10 BTF3P11 C5 CACYBP CASP5
CBFA2T2 CBX3 CCL25 CCND3 CD47 CDC20 CDH3 CDK4 CEP76 COPS7A DCTD DHRS7 DLGAP4 DSG2 DXO DYNC2LI1 EGF EIF2AK2 EP400 ERBIN FAIM FBXL12 FOXO1 GINS3 HEXIM1
HMX1 HNF4G HNRNPA3 JUN LAP3 MNAT1 NOTCH1 NSUN5 PAX4 PGRMC1 POLR1C PRKAG2 PSMB5 PTBP2 RNF167 SLC27A3 SYK TCF12 TJP1 TRIM13 ZWILCH

Down-regulated or lower (111):
AASS, ABCC6, ACAA1, ACSBG1, ADAM23, ADCY1, AFM, AICDA, AKR1C1, AKT3, ALDH1L1, ALDH9A1, ALDOA, AMDHD2, ANAPC5, ANK2, AOAH, API5, APPBP2, ARHGAP25, ASB8, ASGR1, ATP5MJ, B3GALT1, BBS4,
BCAR3, BCLAF1, BHLHE40, BLNK, BLOC1S1, BNIP3L, CA4, CACNA1I, CACNB1, CALY, CAPN10, CAPN9, CASKIN2, CDC14A, CDC16, CDC42, CEBPB, CEP135, CHN2, CLEC11A, CLEC1B, COCH, COL4A6, COL5A1, COMT,
CROCCP3, CTNNA1, CTTN, CYTH1, DENR, DGCR6L, DNAAF2, DPF2, DPM3, DTX2, EIF2B3, ERC2-IT1, ESR1, FH, FMO2, FUBP1, GFPT1, GFRA3, GNPDA1, GRM1, H2BC8, HBB, HCFC1R1, HDAC6, HESX1,
HLF, HLTF, HNRNPH2, IFNW1, IL21R, KBTBD2, KIF14, KLF9, KRT10, LDB3, LINC01565, LPGAT1, LRRC15, MELK, MYDGF, NAV2, PCM1, PGRMC1, PPIG, PPP1R14B, PRR5, PTPRF, RUVBL1, SEC61A2, SLF2,
SNHG20, SNTB2, STAT5B, SYNGR3, TBC1D16, TCERG1, TFDP1, TP53BP1, TUBB6, ZNF821, ZNF83
